Organism: Rattus norvegicus
Source: Enrichr library TG GATES 2020
Set type: genes differentially expressed in rat or human cells and tissues after a compound
Resource: https://toxico.nibiohn.go.jp/english/

Genes (744):
Abca8a, Abcc2, Abcc3, Abcc6, Abcg8, Abhd1, Abhd2, Abhd6, Ablim1, Acaca, Acad10, Dap, Acly, Acot12, Acot9, Acox3, Acp2, Acsf2, Acsm2, Acsm3, Adar, Adck5, Adgre1, Adgrg2, Adh1c,
Adh4, Adh7, Adora2b, Adss1, Adtrp, Afm, Afp, Agpat3, Agtr1a, Agxt, Aif1, Aig1, AK3L2-PS, Akirin1, Akr1b15, Akr7a3, Alas2, Aldh1a1, Aldh1a7, Aldh1b1, Aldh1l1, Aldh1l2, Ankh, Ankrd44, Ano7,
Antxr2, Anxa7, Aoc1, Aox1, Apba3, Aplnr, Apmap, Apoa1, Apoa4, Apob, Apol7a, Aqp3, Aqp7, Por, Arhgap42, Arhgef28, Arl6ip1, Armc1, Armc9, Arpin, Arsk, Arsl, Asb5, Asns, Aspg,
Tat, Atf5, Atp11c, Atp1a1, Atp1b1, Atp5if1, Atp8a1, Atxn1l, B2m, B4galt1, B4galt5, Bace1, Bbox1, Bche, Bcl3, Bcl9, Bdh2, Bdp1, Bet1, Bhlhe40, Bltp1, Bmf, Bmp8a, Bnip3, C10h5orf15,
C11h21orf91, C14h5orf52, C8h11orf71, Ca2, Ca3, Cadm1, Canx, Capn2, Capns1, Cask, Casp7, Cavin3, Ccdc107, Ccdc71, Ccl6, Ccnd1, Ccsap, Cd14, Cd164, Cd38, Cd5l, Cdc50b, Cdh17, Cdkn3, Cemip,
Cers2, Ces1d, Ces1e, Cgrrf1, Chd1l, Chic1, Chka, Chmp4c, Cib2, Cidea, Cish, Clec4f, Cmtm6, Cnn3, Col3a1, Col5a2, Col6a3, Comtd1, Copz2, Coq10a, Coq10b, Cpne8, Cpox, Cpq, Cpt2,
Crat, Creb3l1, Crem, Cry1, Crygd, Cryl1, Crym, Csf1r, Csrp1, Csrp2, Ctf1, Ctsh, Ctss, Cxcl1, Cyfip2, Cyp17a1, Cyp1a1, Cyp26a1, Cyp26b1, Cyp2a1, Cyp2b3, Cyp2d4, Cyp2f4, Cyp2j3, Cyp2j4,
Cyp2t1, Cyp2u1, Cyp51, Cyp7a1, Cyp8b1, Dab1, Dact2, Dbi, Dcph1, Dcun1d4, Ddhd1, Ddhd2, Ddit4, Ddx19b, Decr1, Dglucy, Dhcr7, Dhx58, Dido1, Dipk2a, Dnaja1, Dnajb11, Dnajc24, Dock11, Dtx3l,
Dtx4, Dusp1, Dynlt2b, Dynlt3, Dyrk2, Ech1, Echdc1, Echdc3, Eef1akmt2, Egr1, Ehhadh, Eid2, Eif2a, Eif2ak2, Elapor1, Elovl5, Enc1, ENO1B, Enpp5, Epcam, Epha2, Ephx1, Epm2aip1, Eprs1, Erg28,
Eri2, Etnk1, Eva1b, Exosc3, Extl1, Extl3, Fabp12, Fabp5, Fabp7, Fads1, Fahd2a, Fasn, Fbxo8, Fcer2, Fcna, Fdx2, Fga, Fgf1, Fgl2, Fitm2, Fkbp4, Flcn, Flvcr2, Flywch2, Fmo5,
Fn3k, Foxn3, Foxo4, Fpgs, G6pc2, Gadd45g, Galk1, Gas5, Gas6, Gbp7, Gch1, Gckr, Gde1, Gfra3, Ggact, Ggct, Ggt1, Gjb2, Glt1d1, Glyatl2, Gnai3, Gnat3, Gnpnat1, Golt1a, Got1,
Gpam, Gpat4, Gpd1l, Gpld1, Gpt2, Gpx2, Grtp1, Gsr, Gstk1, Gsta3, Gsta4, Gstm3, Gstm4, Gstm7, Gsto1, Gstp1, Gstt1, Gstt3, Gtpbp4, Gulo, Gyg1, Hamp, Hao1, Hao2, Hbb-b1,
Hdac11, Hdac2, Hdc, Hddc3, Helz2, Herpud1, Hibch, Hmgn3, Hnf4a, Hnrnpd, Hprt1, Hs6st1, Hsd17b7, Hsdl2, Hsp90ab1-ps23, Hspa4l, Hspa5, Hsph1, Hyi, Hyls1, Hyou1, Idh2, Idi1, Ier2, Ier3,
Ier5, Ifi27l2a, Ifi44, Ifi44l, Ifih1, Igf2bp3, Igfals, Igfbp1, Igfbp2, Igfbp4, Il17ra, Il1a, Il2rg, Il33, Il36b, Impdh2, Inhba, Inhbc, Inhbe, Insig2, Ip6k2, Ipo4, Ipo5, Irf9, Irx1,
Isyna1, Iyd, Jam2, Kif20a, Kif26b, Klf10, Klf15, Klf3, Klf6, Krt87, Kynu, L3hypdh, Larp4b, Ldha, Lect2, Letm1, Letm2, Lgr4, Lima1, Lims2, Lin7a, Lipc, LOC100910558, LOC100910973, LOC100912041,
LOC102546992, LOC102547047, LOC102554398, LOC501038, LOC684841, Lox, Loxl2, Lrba, Lrp1, Lrp11, Lrp2, Lrp3, Lrp5, Ltbp4, Ly75, Lyplal1, Lyrm2, Lyst, Macrod1, Malsu1, Map4k4, Mapkapk2, Marveld1, Mcm6, Mcrip2,
Me1, Med12, Mettl15, MFAP1B, Mgat4b, Mgp, Mgst2, Mif, Mlxipl, Mmd, Mmd2, Mmgt1, MOBQ2, Mreg, Mrpl51, Mrps33, Ms4a6a, Msmo1, Mtap, Mterf2, Mthfr, Mup4l1, MUP8, Mvk, Myadm,
Myo7b, Nat8, Nbn, Ncoa7, Ncor2, Ndc1, Ndrg1, Ndst1, Ndufaf4, Nectin3, Neu2, Nfyb, Nherf1, Nox4, Slc66a2, Nprl2, Nr0b2, Nr1i3, Nr3c1, Nrbp2, Nrep, Nsdhl, NUDT10, Nudt4, Nupr1,
Nutf2, Oaf, Obp3, Olr59, Onecut2, Opa3, Omd, Osbpl11, Osgin1, Otub2, Papss2, Paqr7, Paqr9, Parp14, Pclaf, Pcp4l1, Pdcl3, Pde4b, Pdgfrb, Pdia4, Pdp2, Pdzrn3, Pepd, Pfkfb1, Pgpep1,
Phf19, Phlda3, Phldb2, Phtf1, Pigp, Pigu, Pik3c3, Pkib, Pklr, Pla1a, Pla2g12a, Pla2g4a, Plaat3, Plbd1, Plin2, Plpp2, Plxna2, Pm20d2, Pmepa1, Pold4, Polg2, Poteml2, Pou2f2, Ppp1r3b, Ppp2r1b,
Ppp2r2d, Ppp2r5e, Prcp, Prkab1, Prkaca, Prkcz, Prlr, Prodh2, Prpsap1, Psat1, Psma7, Psmg4, Ptgfrn, Ptgr1, Ptgr3, Pth1r, Ptprf, Ptprn, Ptprn2, Pttg1ip, Pxdc1, Pygl, Pyroxd2, R3hdm2, Rab4a,
Rangap1, Rapgef5, Rarb, Rarres1, Rb1, Rbl1, Rbm39, Rcan1, Rcan2, Rec114, Reep6, Reps2, Retreg1, Rhbdf1, Rhoc, Rhpn2, Rig1, Rimbp2, Ripk4, Rnd3, Rnf11l2, Rnf128, Rnf144a, Rnf144b, Rnf213,
Rnpc3, Rpl12, Rpl18a, Rpl23a, Rps5, Rsu1, RT1-Ba, RT1-CE1, Rt1-ec2, RT1-S3, RT1-T24-4, Rtn4rl2, Rtp3, S100b, Sall1, Sat2, Sbspon, Sccpdh, Scd, Scly, Scn3a, Sdc1, Secisbp2l, Selenbp1, Selenow,
Serpina3c, Serpina3l, Serpina6, Serpina7, Sesn1, Sfxn1, Sgk1, Sgpl1, Sh3bp5, Sik2, Skil, Slc10a2, Slc13a4, Slc15a2, Slc16a1, Slc16a10, Slc16a12, Slc16a13, Slc17a1, Slc17a3, Slc18a1, Slc19a2, Slc1a2, Slc22a23, Slc22a30,
Slc22a7, Slc22a8, Slc24a4, Slc25a10, Slc25a12, Slc25a13, Slc25a25, Slc25a44, Slc26a1, Slc29a1, Slc2a5, Slc35e3, Slc38a3, Slc41a2, Slc43a1, Slc44a4, Slc46a1, Slc48a1, Slc4a4, Slc6a12, Slc6a9, Slc7a5, Slco1a4, Slco1a6, Slco1b2,
Slfn5, Slpi, Smim14, Smlr1, Snrnp25, Snrpd3, Snx11, Sorl1, Spats2, Sphk2, Spink1, Spmip11, Spsb4, Sptbn2, Sqle, Sqor, Srd5a1, Srxn1, Ssx2ip, St13, St6gal1, St6galnac4, Stac3, Stambpl1, Stard5,
Stat2, Stat5a, Stim2, Stk10, Stn1, Stx18, Sulf2, Sult1c3, Sult2a2, Sult2a6, SUPT3, Surf4, Svil, Tap2, Tc2n, Tcea3, TCPM1, Tdg, Tet3, Tfcp2l1, Tfrc, Thbd, Thoc5, Thrsp, Thumpd1,
TIC1, Tifa, Timm10b, Timp3, Tiparp, Tkfc, Tlcd4, Tle1, Tmem106b, Tmem108, Tmem123, Tmem176a, Tmem176b, Tmem252, Tmem41a, Tmem41b, Tmem50b, Tmem64, Tmsb4x, Tnfrsf12a, Tnfsf13, Tom1l2, Tp53inp2, Tpst1, Trabd2b,
Trib1, Trib3, Trim26, Trim5, Trim54, Trip6, Trmt10b, Tsc22d1, Tspan12, Ttc36, Tusc3, Uba5, Ubash3a, Ube2h, Ube2l6, Ubr2, Ugdh, Ugp2, Ugt2b1, Ugt2b34l1, Ulk2, Usp18, Usp25, Usp38, Usp9x,
Uxt, Vnn1, Wapl, Wdfy1, Wfdc21, Wfdc3, Xiap, Xkr8, Xpnpep2, Xpo6, Ybx3, Yipf3, Zbtb20, Zdhhc23, Zfp385a, Zfp395, Zfp455, ZFP750, Zmiz2

Set: 28d MTZ
